LJP005 HCC515 24H-XMD16-144-0.37
Homo sapiens, Enrichr library LINCS L1000 Chem Pert

Set type: genes differentially expressed after treatment with a drug or compound
Resource: https://clue.io/

Up-regulated or higher (39):
NDRG1 ACP3 COL4A5 SPTSSA H3C10 HEBP1 H2BC12L CDC42EP3 NPY DDX3Y TARP FHL1 SLC26A2 KCNMA1 COL9A2 PSMD3 TIAM1 H2BC21 H2BC4 C14orf132 H2BC9 ACKR3 H2AC6 H2BC5 TSPAN4
PRUNE2 BEX1 H2BC12 NKX3-1 H2BC6 SERINC3 LAMP3 H4C8 BTG1 H2BC7 SERPINI1 CDK19 H1-2 KLK3

Down-regulated or lower (47):
AEBP1, ARHGDIB, C3, CCL2, CD24, CD44, CHMP6, CXCR4, DCN, DEFB1, EFHD1, EIF5A, EPCAM, F2RL1, FA2H, FABP5, GAL, GPER1, HBB, IGFBP3, IGL, ITGB1BP1, KRT23, KRT8, LGALS3BP,
LTF, MMP7, MRPS2, MSH6, PLAAT4, PPARG, PPIF, RCN1, RGS2, RGS5, RRAGD, RUFY3, S100P, SERPING1, SLC37A4, SLC39A8, SPINK1, TACSTD2, TCF4, TCF7L2, TPD52, TSPAN8
